# AC-71-YF45_0.1uM

Organism: Homo sapiens
Source: Harmonizome dataset NIBR DRUG-seq U2OS MoA Box Gene Expression Profiles
Set type: drug perturbation
Association: gene-drug perturbation associations by differential expression of gene following drug perturbation
Measurement: gene expression by RNA-seq

Dose=0.1uM (Novartis)

Increased expression (5):
BCR, RPLP1, UBC, LGALS1, UBB

Decreased expression (1):
- HIKESHI (heat shock protein nuclear import factor hikeshi)
